Organism: Homo sapiens
Source: Harmonizome dataset Carcinogenome Chemical Perturbation Carcinogenicity Signatures
Set type: small molecule perturbation
Association: gene-small molecule perturbation associations by differential expression of gene following small molecule perturbation
Measurement: gene expression by L1000 assay

Increased expression (31):
CBR3, JADE2, LCN2, PRR15L, CHMP6, TAC4, IKZF1, NOTCH1, RPL39L, BACE2, AMDHD2, GFOD1, PPARG, MAPKAPK5, EPHB2, ATP11B, NUDT9, HERC6, SNAP25, TGFBR2, CDPF1, INPP4B, FZD7, VAV3, DIPK1A,
MAP7, CHN1, NFATC4, CDC45, TBP, ADM2

Decreased expression (28):
- TLR4 (toll like receptor 4)
- CCNB2 (cyclin B2)
- OXA1L (OXA1L mitochondrial inner membrane insertase)
- HACD3 (3-hydroxyacyl-CoA dehydratase 3)
- PTPRK (protein tyrosine phosphatase receptor type K)
- CAB39 (calcium binding protein 39)
- IDH1 (isocitrate dehydrogenase (NADP(+)) 1)
- IARS2 (isoleucyl-tRNA synthetase 2, mitochondrial)
- TRIB3 (tribbles pseudokinase 3)
- GDF15 (growth differentiation factor 15)
- YTHDF1 (YTH N6-methyladenosine RNA binding protein F1)
- LDHD (lactate dehydrogenase D)
- VAT1 (vesicle amine transport 1)
- CCDC86 (coiled-coil domain containing 86)
- SUPV3L1 (Suv3 like RNA helicase)
- GNAS (GNAS complex locus)
- FIS1 (fission, mitochondrial 1)
- RGS2 (regulator of G protein signaling 2)
- MAP4K4 (mitogen-activated protein kinase kinase kinase kinase 4)
- SESN1 (sestrin 1)
- MAPK13 (mitogen-activated protein kinase 13)
- MTFR1 (mitochondrial fission regulator 1)
- HMGCS1 (3-hydroxy-3-methylglutaryl-CoA synthase 1)
- HEATR1 (HEAT repeat containing 1)
- DHRS3 (dehydrogenase/reductase 3)
- CASP7 (caspase 7)
- CDC25B (cell division cycle 25B)
- CCNB1 (cyclin B1)

Gene list: CRCGN009_HEPG2_24H:A20
methyl parathion 20.0 um perturbation at 24 h in HEPG2 (Carcinogenome)
